# Cyclosporin A-8.5 uM in DMSO-Rat-Primary rat hepatocytes-1d

Organism: Rattus norvegicus
Source: Enrichr library DrugMatrix
Set type: genes differentially expressed in rat or human cells and tissues after a compound
Resource: https://ntp.niehs.nih.gov/drugmatrix/

Up-regulated or higher (261):
Cnppd1, Sec23b, Slc3a2, Srm, Ddx27, Ppa1, Fads3, Adprs, Cisd3, Gar1, Utp3, Atp6ap2, Herpud1, Rbm10, Klc1, Tmem254, Pmvk, Msmo1, Hadhb, Dnajc3, Hbs1l, Rsad2, Tbce, Lsm5, Fam98a,
Gem, Rpl6, Eif4ebp1, Wdr12, Pum3, Fcf1, Azi2, P4ha2, Gtpbp2, Spns1, Abcf1, Pts, Yipf5, Tln2, Ssr3, Ap2m1, P4hb, Fermt2, Psmd13, Ube2b, Nploc4, Hspa8, Ldha, Alkbh3, Siae,
Nme2, Syvn1, Pole4, Dennd5a, Actl6a, Spcs3, Cxcl1, Tmem147, Pttg1ip, Golga4, Creld2, Rps17, Psat1, Tollip, Sf3b2, Odc1, Yae1, Uso1, Ppp2cb, Ndel1, Mrpl9, Ndufb11, Arpc1b, Cks2, Srxn1,
Zfp655, Anapc11, Mvk, Ciapin1, Ap1ar, Sms, Tmbim6, Rps20, Lars1, Pmm2, Gadd45a, Eif2s1, Manf, Pdia4, Prps1, Sec22b, Armc10, Hmgn1, Haus8, Gstp1, Dio3, Slc7a1, Mrps18b, Acly, Osgin1,
Sec11a, Sod2, Arl8b, Taldo1, Rassf1, Copa, Oser1, Kcna2, RGD1565157, Nop58, Dnajb9, Mthfd2, Tmem39a, Zfp598, Slc2a1, Hspa5, Rab6a, Hprt1, Cope, Tmed2, Sft2d2, Kansl2, Iars1, Nupr1, Wars1,
Acsl4, Ddx50, Zc3h15-ps3, Eef1b2, Tmed10, Secisbp2l, Ube2j1, Rps15, Npm1, Smim14, Tcp1, Cmss1, Rps3a, Yars1, Fam111a, Ciao2b, Chac1, Ttc1, Ddx21, Srp72, Psmd4, Shmt2, Ccng1, Plpp5, Maml3,
Serp1, Tfg, Bag2, Fkbp11, Fads1, Cyp51, Sdcbp, Pdrg1, Eif3g, Ugdh, Lamtor1, Jpt2, Atp6v1c1, Ifrd1, Sars1, Cth, Ufl1, Zfp260, Kdelr2, Rrp7a, Psph, Map2k1, Psmb3, Srp68, Smad4,
Atp6v0b, Alb, Eif5, Rexo2, Rbis, Hspa13, Bzw1, Rtcb, Pdia3, Fbxw11, Atg101, Cdkn1a, Rpl23, Nap1l1, Polr2i, Pelo, Dot1l, Ube2z, Arfgap3, Polr1h, Nsun2, Gspt1, Ssr2, Vdac2, Ngdn,
Plekhb2, Rnf10, Wdr45, Hspb8, Brk1, Osbp, Canx, Eif2s2, Tmem248, Tram1, Mapk6, Hmox1, Tnfrsf12a, Etf1, Tes, Rnps1, Btg2, Asns, Ufsp2, Zwint, Stk10, Slc17a5, Ube2f, Cisd1, Sdf2l1,
Pgam1, Sec11c, Wbp2, Atf3, Carhsp1, Txnl4b, Skap2, Gars1, Smim7, Stbd1, Ssr1, Rraga, Rpl10, Tmed9, Rab5if, Tsku, Emc6, Tars1, Mtor, Akr1b15, Atp5mc1, Slc38a2, Cnot10, Ntmt1, Lypla2,
Armcx3, Pck2, Casp4, Cnn3, Gnpnat1, Coa5, Stmn1, Sts, Lsm8, Ccdc47, Trnt1

Down-regulated or lower (339):
Hexa, Itm2c, Cyp2c6, Ndufaf8, Rarres2, Tagln2, Ptcd3, Sdf4, Psme2, Sorbs2, Gclc, Cdh17, Prdx1, Mrpl17, Psmd6, Mif, Kmt5a, Tardbp, C3, Gpnmb, Cldn3, Cd63, Bkgd, Ilk, Pfdn5,
S100a16, Apoa2, Macroh2a1, Osbpl9, Fam162a, Fat1, Mgst1, Nme3, Dhrs1, Perp, LOC685548, LOC100910973, Ndufb5, Apoc1, Mpnd, Hspe1, Tm4sf4, Itih3, Adi1, Zfp36l1, Tmem176a, Ebpl, Popdc2, Rpl10a, Pfdn1,
Atp5pb, Ndufb10, Stmp1, Dab2ip, RT1-Da, Hp, Dusp3, Atp5f1a, Cp, Stap2, Tspan3, Bcap31, Timm13, Pabir1, Tmem223, Atp5po, Txndc15, Psme1, Esd, Ephx1, Pkdcc, Havcr1, C4bpa, Serpina3m, Mfge8,
Hadh, Micos10, Cpne3, Msrb1, Apoe, Psma2, Iah1, Arl6ip5, Cavin3, Selenop, Hmga2, Slc38a3, Upb1, Anxa5, Marcksl1, Glul, Gsta2, Mrpl18, Acadl, Cxxc5, Nr0b2, Creg1, Bex3, Sult1a1, Akt1,
Plpp2, Atp1b1, Rnaset2, Sparc, Nlgn2, Plaat3, Pigr, Tubb4b, Atp6v1f, Eif4g2, Hnrnpk, Cdc42, Acta1, Avpr1a, Cyp2c22, Tyrobp, Sh3bgr, Khk, Cd74, Nfe2l2, Ankrd13c, Arhgap8, Rnf130, Ccl6, Cyp1a2,
Calm2, Lcn2, Depp1, Comt, Rhoc, Eif3h, Sulf2, UGT1A6, Gda, Selenow, Tpt1, Pah, Lurap1l, Plbd2, C13h1orf115, Lhpp, Agrn, Ugp2, Apcs, Alcam, Pon2, Anp32a, Selenbp1, Resf1, Mtarc2,
Flna, Nipsnap3a, Id3, Calm3, Spp2, Anpep, Dstn, Maob, Ugt2b15, Mrps12, Tbca, Psmb9, Ddx6, Rpl39, Btbd2, Mpc1, Cnp, Vps9d1, Clns1a, Wsb2, Urod, Mal2, Psmg1, St3gal6, Trap1,
Aldh3a2, Cxcl11, Slc4a4, Rab17, Lsr, Atp5mc2, Bri3, Tacr1, Eci3, Plin3, Serpina3c, Orm1, Abcb11, Pgrmc1, Cav1, Uqcrh, Fcgrt, Alad, Dynll1, Dcakd, Ninj1, Wfdc2, Cryab, Rbp1, Dpp4,
Glod4, Ca3, Mrps16, Ei24, C9, Cyp3a18, Vtn, Rps19, Adtrp, Rpl12, Ybx1, Asgr1, Slc22a1, Ctnnal1, Hcfc1r1, Pecr, Snrpel1, Pdcd6ip, Alg5, Slc25a3, Copz1, Tmem50a, Ube2l6, Acaa2, Tmem183a,
Phlda3, Cpb2, Gstm1, Cidea, Lamp1, Ppfibp1, Gbe1, Tsen34, Tagln, Proc, Rnase4, Rpsa, Tgm2, Cfl1, Prdx2, Psmb10, RGD1564906, Mrpl16, Cideb, Palm2akap2, Rack1, Akr7a3, Wbp1l, Rbbp7, Ybx3,
Slc40a1, Col18a1, Lgals3bp, Tmem41a, Rnls, Park7, Srd5a1, Rhoa, Cdh1, Egln1, Rps8, Serpinb9, Fmo5, Ces1c, Hsbp1, Sert1, Ndufb7, Tmem14c, Pgk1, Sptbn1, Gabarap, Ldhal1, Irf7, Prelid1, Hrg,
Lyplal1, Smpd1, Hmgn3, Snx3, Slc12a7, Pdlim5, Urah, Cd1d1, Pon1, Ctsf, Swi5, Slc22a18, Rpl29, Psma4, Rab11a, Yipf1, Cyb5a, Cfi, Lamp2, Vps25, Abhd2, Serpina10, Gstt3, Acta2, Cycs,
Tceal9, Churc1, Babam2, Vmp1, Clu, Pyroxd2, Pawr, Ndufa5, Ube2r2, Serping1, Echdc2, Atp5mc3, Prdx4, F10, Gusb, Hsd17b6, Pnp, Mxd4, Nedd8, Csrp1, Pgap6, Ptgr1, Psma5, Pdlim1, Cxcl9,
F5, Serpina3n, Mogs, Nedd4, C2, LOC120101643, Azgp1, Paics, Fth1, Ndufb8, Mgat1, Ythdf3, Apoa1, Oxa1l
